Organism: Homo sapiens
Source: Enrichr library LINCS L1000 Chem Pert
Set type: genes differentially expressed after treatment with a drug or compound
Resource: https://clue.io/

Up-regulated or higher (143):
- GADD45B (growth arrest and DNA damage inducible beta)
- PTK2B (protein tyrosine kinase 2 beta)
- PRY (PTPN13 like Y-linked)
- CEP68 (centrosomal protein 68)
- CDHR1 (cadherin related family member 1)
- ITSN1 (intersectin 1)
- CLU (clusterin)
- NPM3 (nucleophosmin/nucleoplasmin 3)
- ACTG1 (actin gamma 1)
- CD300A (CD300a molecule)
- KRT31 (keratin 31)
- NPAS2 (neuronal PAS domain protein 2)
- DEFB1 (defensin beta 1)
- ACVR1 (activin A receptor type 1)
- SHC1 (SHC adaptor protein 1)
- ADH5 (alcohol dehydrogenase 5 (class III), chi polypeptide)
- APEH (acylaminoacyl-peptide hydrolase)
- PPP6R1 (protein phosphatase 6 regulatory subunit 1)
- FDFT1 (farnesyl-diphosphate farnesyltransferase 1)
- MIA2 (MIA SH3 domain ER export factor 2)
- FAM135A (family with sequence similarity 135 member A)
- KATNA1 (katanin catalytic subunit A1)
- PTN (pleiotrophin)
- CREB1 (cAMP responsive element binding protein 1)
- FBXL12 (F-box and leucine rich repeat protein 12)
- UBQLN2 (ubiquilin 2)
- ITGA8 (integrin subunit alpha 8)
- LDLRAP1 (low density lipoprotein receptor adaptor protein 1)
- ARHGAP22 (Rho GTPase activating protein 22)
- NOX4 (NADPH oxidase 4)
- CEP164 (centrosomal protein 164)
- HSPH1 (heat shock protein family H (Hsp110) member 1)
- KHDRBS3 (KH RNA binding domain containing, signal transduction associated 3)
- BIRC2 (baculoviral IAP repeat containing 2)
- APC2 (APC regulator of Wnt signaling pathway 2)
- ECH1 (enoyl-CoA hydratase 1)
- CDKN2D (cyclin dependent kinase inhibitor 2D)
- ABCA4 (ATP binding cassette subfamily A member 4)
- ING1 (inhibitor of growth family member 1)
- CD163 (CD163 molecule)
- ADCY9 (adenylate cyclase 9)
- CASP6 (caspase 6)
- PNP (purine nucleoside phosphorylase)
- HDC (histidine decarboxylase)
- GNL3L (G protein nucleolar 3 like)
- CYP2R1 (cytochrome P450 family 2 subfamily R member 1)
- CBLL1 (Cbl proto-oncogene like 1)
- LIMCH1 (LIM and calponin homology domains 1)
- ZWINT (ZW10 interacting kinetochore protein)
- ZC3H7B (zinc finger CCCH-type containing 7B)
- PLPBP (pyridoxal phosphate binding protein)
- GRN (granulin precursor)
- AASS (aminoadipate-semialdehyde synthase)
- PPP1R17 (protein phosphatase 1 regulatory subunit 17)
- HUS1 (HUS1 checkpoint clamp component)
- UCP3 (uncoupling protein 3)
- PDGFRA (platelet derived growth factor receptor alpha)
- ATXN10 (ataxin 10)
- ARHGAP19 (Rho GTPase activating protein 19)
- TBC1D1 (TBC1 domain family member 1)
- STIMATE (STIM activating enhancer)
- DTX2 (deltex E3 ubiquitin ligase 2)
- MAP2K2 (mitogen-activated protein kinase kinase 2)
- NPM1 (nucleophosmin 1)
- NCR3 (natural cytotoxicity triggering receptor 3)
- ABCA6 (ATP binding cassette subfamily A member 6)
- ALDH3A2 (aldehyde dehydrogenase 3 family member A2)
- NR1H2 (nuclear receptor subfamily 1 group H member 2)
- INF2 (inverted formin 2)
- ANK1 (ankyrin 1)
- DTNA (dystrobrevin alpha)
- CAPRIN1 (cell cycle associated protein 1)
- GTF2H3 (general transcription factor IIH subunit 3)
- ADSL (adenylosuccinate lyase)
- FAH (fumarylacetoacetate hydrolase)
- ASMTL (acetylserotonin O-methyltransferase like)
- SASH3 (SAM and SH3 domain containing 3)
- KIR2DS5 (killer cell immunoglobulin like receptor, two Ig domains and short cytoplasmic tail 5)
- DTL (denticleless E3 ubiquitin protein ligase adapter)
- GHR (growth hormone receptor)
- CALM1 (calmodulin 1)
- IFT122 (intraflagellar transport 122)
- HCG4B (HLA complex group 4B)
- ARID1A (AT-rich interaction domain 1A)
- KCNJ12 (potassium inwardly rectifying channel subfamily J member 12)
- ADAMTS8 (ADAM metallopeptidase with thrombospondin type 1 motif 8)
- TANK (TRAF family member associated NFKB activator)
- KAT7 (lysine acetyltransferase 7)
- APOOL (apolipoprotein O like)
- PAX4 (paired box 4)
- TCP11L1 (t-complex 11 like 1)
- DCAF11 (DDB1 and CUL4 associated factor 11)
- PKP3 (plakophilin 3)
- ADRA1A (adrenoceptor alpha 1A)
- BRAP (BRCA1 associated protein)
- CPD (carboxypeptidase D)
- HNRNPA3 (heterogeneous nuclear ribonucleoprotein A3)
- ZXDC (ZXD family zinc finger C)
- ZXDB (zinc finger X-linked duplicated B)
- EI24 (EI24 autophagy associated transmembrane protein)
- APOE (apolipoprotein E)
- HUNK (hormonally up-regulated Neu-associated kinase)
- ENSA (endosulfine alpha)
- PATJ (PATJ crumbs cell polarity complex component)
- FGA (fibrinogen alpha chain)
- FAIM (Fas apoptotic inhibitory molecule)
- ITGB3BP (integrin subunit beta 3 binding protein)
- ETV2 (ETS variant transcription factor 2)
- MVB12B (multivesicular body subunit 12B)
- CYP4F11 (cytochrome P450 family 4 subfamily F member 11)
- CEP72 (centrosomal protein 72)
- PLCE1 (phospholipase C epsilon 1)
- DDX31 (DEAD-box helicase 31)
- IDUA (alpha-L-iduronidase)
- TLCD3A (TLC domain containing 3A)
- FOXG1 (forkhead box G1)
- ALMS1 (ALMS1 centrosome and basal body associated protein)
- TENT4A (terminal nucleotidyltransferase 4A)
- KCNK5 (potassium two pore domain channel subfamily K member 5)
- CEP76 (centrosomal protein 76)
- UGT8 (UDP glycosyltransferase 8)
- AKT1 (AKT serine/threonine kinase 1)
- EIF3M (eukaryotic translation initiation factor 3 subunit M)
- ZWILCH (zwilch kinetochore protein)
- CALU (calumenin)
- FLJ42627 (uncharacterized LOC645644)
- TIMCC (TIM double twin CX3C motif chaperone)
- KIRREL1 (kirre like nephrin family adhesion molecule 1)
- NKAPD1 (NKAP domain containing 1)
- TRIM13 (tripartite motif containing 13)
- ABCA5 (ATP binding cassette subfamily A member 5)
- SIRT3 (sirtuin 3)
- ABCA1 (ATP binding cassette subfamily A member 1)
- PTPRC (protein tyrosine phosphatase receptor type C)
- DPYSL4 (dihydropyrimidinase like 4)
- C19orf53 (chromosome 19 open reading frame 53)
- CST6 (cystatin E/M)
- BHLHE40 (basic helix-loop-helix family member e40)
- HAVCR1 (hepatitis A virus cellular receptor 1)
- ERLIN1 (ER lipid raft associated 1)
- ERAL1 (Era like 12S mitochondrial rRNA chaperone 1)
- SYNGR3 (synaptogyrin 3)
- PDS5A (PDS5 cohesin associated factor A)

Down-regulated or lower (132):
GUCA2B CD84 ATP2A3 ANKRD2 DCAKD CENPA ARHGDIB H2AZ2 GFI1B CHD3 ANXA11 CD7 SACK1E EED ZNF862 ATP8B4 CLEC1B BAHD1 ANXA2 RPN1 NRTN ARHGEF40 ELMO1 ADAM5 AMD1
TFDP1 ASB1 GATA3 ARL1 ATP9A ARHGEF10 ANXA5 LAGE3 DBN1 CDKL5 BCAR3 ADGRE3 FOLH1 DAXX CLDN9 HROB ANXA3 CYP2D6 BTF3 IRF5 PIP4K2B GP9 CDC14A FGF18 HCG4
GPATCH3 IKBKB COL4A6 DDOST TIMM17B C2CD2 KIFBP GUCY1A2 STAT5B H2BC5 PSME2 ZC2HC1C IKBKE ARMH3 GNA12 SZRD1 CNTLN CNIH1 MNAT1 YRDC EIF4EBP1 GABRR2 ATP5MJ GTF2A1 EGFR
DEGS1 GPR25 CHIC2 GRK3 HNRNPC IL1R1 BAD ASGR2 ALDH9A1 ACTR5 LSR DNASE1L1 GPX7 ATP6V1D ALOX12 ABHD2 DUSP3 FUBP1 RECK FERMT2 ACOT13 ADCY1 GMIP APAF1 MYL9
BTN3A1 COL5A1 ACTB CD47 GAS7 BABAM2 RACK1 EFCAB14 ALDOA FGFR2 CDH18 OPLAH ZMYM2 MSH6 COA1 OXCT1 ANKRD36BP2 ARRB2 CES3 FUT2 GORASP2 CD86 AMH KYAT3 NRSN2
TOR1A CFLAR CYP3A43 CRB1 PPP1R13B ARMC8 AP4S1

Gene set: CPC008 MCF7 24H-vu0410183-2-10.0
